Organism: Homo sapiens
Source: Enrichr library LINCS L1000 Chem Pert
Set type: genes differentially expressed after treatment with a drug or compound
Resource: https://clue.io/

Up-regulated or higher (48):
- AIF1 (allograft inflammatory factor 1)
- ASPN (asporin)
- CD36 (CD36 molecule (CD36 blood group))
- CKAP4 (cytoskeleton associated protein 4)
- COL11A1 (collagen type XI alpha 1 chain)
- COL21A1 (collagen type XXI alpha 1 chain)
- COL3A1 (collagen type III alpha 1 chain)
- COL5A2 (collagen type V alpha 2 chain)
- CXCL2 (C-X-C motif chemokine ligand 2)
- CXCL5 (C-X-C motif chemokine ligand 5)
- CYB5A (cytochrome b5 type A)
- CYP2C18 (cytochrome P450 family 2 subfamily C member 18)
- CYP4B1 (cytochrome P450 family 4 subfamily B member 1)
- DLC1 (DLC1 Rho GTPase activating protein)
- EDNRB (endothelin receptor type B)
- EPHB3 (EPH receptor B3)
- FABP4 (fatty acid binding protein 4)
- FBN2 (fibrillin 2)
- FRY (FRY microtubule binding protein)
- GJA1 (gap junction protein alpha 1)
- GPC4 (glypican 4)
- GREM1 (gremlin 1, DAN family BMP antagonist)
- GSTP1 (glutathione S-transferase pi 1)
- H2BC5 (H2B clustered histone 5)
- H2BC8 (H2B clustered histone 8)
- ISG15 (ISG15 ubiquitin like modifier)
- MAB21L2 (mab-21 like 2)
- MAL (mal, T cell differentiation protein (MAL blood group))
- MDK (midkine)
- MMP12 (matrix metallopeptidase 12)
- NEFL (neurofilament light chain)
- NOTCH1 (notch receptor 1)
- NOTCH3 (notch receptor 3)
- OAT (ornithine aminotransferase)
- PAPSS2 (3'-phosphoadenosine 5'-phosphosulfate synthase 2)
- PELI1 (pellino E3 ubiquitin protein ligase 1)
- PRAME (PRAME nuclear receptor transcriptional regulator)
- PTPRC (protein tyrosine phosphatase receptor type C)
- ROBO1 (roundabout guidance receptor 1)
- SCD (stearoyl-CoA desaturase)
- SEMA6A (semaphorin 6A)
- SRRM2 (serine/arginine repetitive matrix 2)
- TSPAN7 (tetraspanin 7)
- TUBB2A (tubulin beta 2A class IIa)
- TUSC3 (tumor suppressor candidate 3)
- TXN (thioredoxin)
- VIM (vimentin)
- WIF1 (Wnt inhibitory factor 1)

Down-regulated or lower (46):
AKAP12 ANXA3 APOE AZGP1 BHLHE41 CAMK2N1 CCNF CDC20 CDK14 CDKN1B CHD7 CHIC2 CITED2 CSNK1E CST7 DHRS2 EFEMP1 GSDME HILPDA HP IGFBP5 IGFBP6 ITGB4 KRT17 KRT23
LTF MAT2A MKNK2 MMD MMP7 NT5E OPN3 PALLD PLAAT3 RBPMS S100P SCGB2A1 SCGB2A2 SLPI SYNE3 SYNJ2 TBP TFAP2B TGFBR2 TXNIP UAP1

Gene list: LJP006 SKBR3 3H-AT-7519-0.12
